Gene list: GSE120612_7_v_2_etoposide_human
Species: Homo sapiens
Database: Harmonizome dataset RummaGEO Drug Perturbation Signatures
Description: nalm6 control cell line acute lymphoblastic leukemia () pre b vs thp1 etoposide cell line acute monocytic leukemia monocyte (RummaGEO, )
Study: GSE120612
Link: https://rummageo.com/term-search?q=GSE120612
Set type: drug perturbation
Association: gene-drug perturbation associations by differential expression of gene following drug perturbation
Measurement: gene expression by RNA-seq

Increased expression (1193):
A4GALT, ABCA2, ABCA7, ABCD1, ABHD16A, ABR, ACACB, ACADVL, ACAP3, ACCS, ACD, ACOT11, ACTN1, ACTR3, ADA2, ADAM15, ADAMTSL4, ADAP1, ADCK5, ADCY7, ADCY9, ADGRA2, ADGRE5, ADGRG5, ADGRL2,
ADGRL3, ADPGK, AGAP3, AGPAT2, AGPAT3, AGRN, AGXT, AHCTF1, AIF1, AIG1, AKAP17A, AKT3, ALAS1, ALCAM, ALDH1L2, ALDH2, ALDH3B1, ALOX5AP, ALPK3, ANKRD13D, ANKRD18A, ANKRD44, ANO6, ANOS1, ANXA2,
ANXA5, ANXA6, AOC1, AP1S2, APBA2, APLP2, APOBR, APOC2, APP, ARAP1, ARAP3, ARHGAP26, ARHGAP27, ARHGAP4, ARHGEF1, ARHGEF10, ARHGEF11, ARHGEF12, ARHGEF17, ARHGEF2, ARHGEF40, ARID3A, ARL8B, ARMC5, ARMH1,
ARPC1B, ARPC2, ARPC4-TTLL3, ARPC5, ARRDC1, ARRDC4, ARSA, ARSD, ASAH1, ASH1L, ASH2L, ASPH, ASS1, ATF6B, ATG16L2, ATM, ATP1A4, ATP2B4, ATP6AP2, ATP6V0A1, ATP6V0B, ATP6V1B2, ATP8B3, ATP8B4, AUP1,
BACE1, BASP1, BAZ2B, BCAR1, BCL2L2, BEX2, BEX3, BHLHE22, BIN2, BMP2K, BMP8B, BRD2, BROX, BSG, BTBD6, BTG2, C11orf21, C16orf54, C1orf50, C1orf54, C3, C5, C6orf120, C6orf89, CALR,
CAMK2D, CAP1, CAPN2, CAPZA1, CAPZB, CARD8, CARD9, CASP1, CASP8AP2, CBL, CBX1, CC2D1B, CCDC57, CCDC88B, CCNE1, CCNE2, CCNL1, CCNL2, CCR1, CCR2, CD1D, CD276, CD300LF, CD302, CD33,
CD37, CD4, CD44, CD46, CD63, CD68, CD70, CD82, CD93, CD99, CD99L2, CDC20, CDC42EP1, CDC42EP3, CDC42SE1, CDC50A, CDH23, CDKN2C, CEACAM6, CEBPA, CEBPD, CELSR1, CEP15, CEP295, CEP350,
CERS2, CES1, CFLAR, CGAS, CHD1L, CHFR, CHKB, CHPF2, CHTF18, CITED2, CLIC1, CLIC4, CLN6, CLTCL1, CMTM3, CMTM4, CMYA5, CNIH4, CNN2, CNRIP1, CNTLN, CNTNAP3B, COL18A1, COL23A1, COL8A2,
COLGALT1, COMMD5, COMT, COPA, CORO1A, CORO1B, CORO2A, COTL1, COX20, COX7A2, CPEB2, CPLANE1, CPM, CPNE8, CPQ, CPSF1, CPT2, CPVL, CRAT, CREBZF, CREG1, CRELD1, CRELD2, CSDE1, CSF1R,
CSF3R, CSNK1A1, CSPG4, CSRP1, CST3, CSTA, CSTB, CTNNB1, CTNND1, CTPS1, CTSA, CTSB, CTSC, CTSD, CTSH, CTSZ, CUL7, CXCL8, CYB561A3, CYP1B1, CYP2S1, CYTH4, DAGLA, DAPP1, DAZAP2,
DCAF10, DCAF8, DCTN5, DDIT3, DDOST, DDX17, DDX60L, DEF6, DEF8, DEGS1, DELE1, DENND1B, DENND3, DENND4B, DGAT1, DGAT2, DGKQ, DGKZ, DHRS9, DIRAS1, DMRTA2, DMXL2, DNAJA4, DOCK2, DOCK5,
DOCK8, DOK2, DPP7, DPYD, DST, DTNA, DUSP3, DYNC1LI2, DYNLT5, DZANK1, ECHDC1, ECHDC2, ECM1, EDEM1, EDEM3, EEIG2, EFCAB14, EGFL7, EGR1, ELF4, ELOVL1, EMB, EMC10, EMILIN2, EMP3,
ENGASE, ENOSF1, ENPP4, ENTPD4, EP400, ERC2, ERGIC3, ERI2, ERLIN2, ERMAP, ERMP1, ERV3-1, ESYT1, ESYT2, EXO1, EXO5, EXOC3, EXOC8, EXT2, F8A1, FAH, FAM120B, FAM43A, FAM78A, FAM89A,
FANCL, FAT1, FBN2, FBP1, FBXL5, FBXL6, FBXO28, FBXO9, FBXW5, FCGR1A, FCGR2A, FCGRT, FES, FGFR3, FHIP1B, FHIP2B, FIG4, FLOT2, FLT3, FNDC3B, FOS, FOSL2, FOXD1, FOXJ3, FOXP2,
FRY, FSTL1, FUCA2, FURIN, FUT4, FYRD1, GAA, GALNT11, GALP, GANAB, GAPT, GAREM2, GAS6, GBA1, GFI1, GIMAP6, GIPC3, GLB1, GLIPR2, GLO1, GLYAT, GMIP, GNAQ, GNPAT, GOLGA8A,
GOLGA8M, GOLGA8N, GOLGB1, GPAA1, GPAT4, GPATCH2L, GPC3, GPC4, GPR160, GPR35, GPSM3, GPX1, GRAMD4, GRINA, GRIPAP1, GRN, GSDMD, GSE1, GSN, GSTK1, GSTM3, GTPBP2, GTSF1, GXYLT1, H1-0,
H3-7, H6PD, HADHA, HAL, HCK, HDLBP, HEBP2, HELZ2, HERC1, HERC2, HEXA, HEXB, HEXIM1, HEYL, HGS, HGSNAT, HIPK3, HIVEP3, HMGXB3, HNMT, HNRNPLL, HOMER3, HOXA11, HOXA13, HOXA9,
HRH2, HSD11B1, HSPA1A, HSPA1B, HSPA4L, HSPG2, HTATIP2, HYAL3, HYOU1, ICA1, IDS, IFITM3, IFNAR2, IFNGR2, IFT122, IGF2BP2, IGF2R, IGFBP7, IKBKB, IL10RA, IL10RB, IL12RB2, IL13RA1, IL17RA, IL1RAP,
IL1RN, IL6R, IL6ST, IMPACT, INAVA, INPPL1, INTS6L, IPO9, IQGAP3, IRF2BP2, IRF5, IRF8, IRS2, IRX3, ITGA5, ITGA7, ITGAL, ITGAM, ITGAV, ITGB2, ITM2C, ITPR1, ITPRID2, JAG2, JAK2,
JUN, KANK1, KANK2, KBTBD11, KCNAB2, KCNC3, KCNK5, KCNMB1, KCNN2, KCNQ4, KCTD12, KDELR2, KDM4A, KDM5D, KHDC4, KIAA0232, KIAA0319L, KIAA0930, KIFC2, KIFC3, KLF10, KLF11, KLHL22, KLHL36, KLHL42,
KRTCAP2, LACC1, LAIR1, LAMC1, LAMP1, LAMP2, LAMP5, LAPTM4B, LAPTM5, LCP2, LENG8, LGALS1, LGALS8, LGALS9, LGR4, LILRA2, LILRB4, LMBRD1, LMF2, LMNA, LMO2, LOC102724560, LPAR2, LPCAT2, LPL,
LRCH4, LRG1, LRP12, LRP8, LRPAP1, LRRC4, LRRC41, LTBR, LY6G5B, LYST, LYZ, LZTS2, MAFG, MAGEB2, MAN1B1, MAN2A2, MAN2B1, MAN2B2, MAN2C1, MAP10, MAP4K2, MAPK12, MARCHF6, MAST2, MBD4,
MBD6, MBTPS1, MCEMP1, MCL1, MCM4, MCOLN2, MDH1, MDN1, MED8, MEF2D, MEGF8, MFSD1, MFSD2A, MGST1, MGST2, MGST3, MIA3, MICAL1, MICAL2, MICALL2, MLC1, MLEC, MMP1, MMP14, MMP2,
MNDA, MOB3A, MORC2, MORC4, MPPE1, MRAS, MRC2, MROH1, MROH6, MRPS25, MRTFA, MS4A14, MS4A3, MS4A6A, MSH2, MSH5, MSN, MT1E, MTCH1, MTMR11, MUS81, MVB12B, MVP, MXRA7, MYADM,
MYBL1, MYCL, MYL12A, MYL6, MYL9, MYO15B, MYO1E, MYO1G, MYSM1, NAB2, NACC2, NAGA, NAPRT, NBPF10, NBPF14, NBPF15, NCAM2, NCAPD3, NCAPG, NCAPG2, NCF2, NCKAP1L, NCKIPSD, NCR3LG1, NCS1,
NCSTN, NDFIP1, NDOR1, NDRG1, NDUFB4, NDUFC1, NDUFS2, NECTIN1, NECTIN2, NEMP1, NETO2, NFAM1, NFATC2, NFE2, NFE2L2, NFE2L3, NFKB2, NFKBIA, NFKBIE, NFKBIZ, NFYC, NHSL2, NIBAN1, NIBAN2, NIPAL2,
NKTR, NLRP3, NLRX1, NMNAT3, NOMO1, NOMO2, NOMO3, NOTCH1, NOTCH2, NPEPL1, NRBP2, NRDC, NRGN, NRROS, NSD3, NSMAF, NSMF, NUCB2, NUDT18, NXF1, NXF3, OAF, OCRL, OGFRL1, OGG1,
ONECUT2, OS9, OSBPL5, OSTM1, OTUD7B, OTULINL, OTX1, P2RX1, P2RY1, P2RY2, P2RY6, P2RY8, P3H1, P4HB, PABPC4, PACS2, PALM2AKAP2, PAQR8, PARP8, PARVB, PARVG, PAXX, PCM1, PCYOX1L, PDE3B,
PDE7A, PDGFD, PDIA5, PDLIM2, PDLIM7, PDXK, PEA15, PERP, PGAP1, PGPEP1, PHACTR2, PHACTR3, PHC3, PHF1, PHF10, PHF20L1, PHIP, PHLDB1, PHTF1, PIEZO1, PIGG, PIGZ, PIK3CB, PIP4K2C, PIP5K1C,
PKD1, PKIB, PLA2G4A, PLAC8, PLAGL1, PLAU, PLAUR, PLCB2, PLCXD1, PLD3, PLD4, PLEC, PLEK, PLEKHG2, PLEKHO2, PLIN2, PLOD3, PLTP, PLXNA1, PLXNB2, PLXND1, PNISR, PNKD, PODXL2, POLD4,
POLK, POMT1, PON2, POTEF, POU2F2, PPARD, PPCS, PPIC, PPIE, PPIH, PPP1R26, PPP1R9B, PRAM1, PRAME, PREX1, PRKACB, PRKCB, PRKCD, PRKDC, PRLR, PROS1, PRPF3, PRPF38A, PRRG4, PRSS12,
PSD4, PSEN1, PSEN2, PSMB10, PTDSS1, PTGER4, PTGS1, PTK2B, PTPMT1, PTPN12, PTPN7, PTPRB, PTPRC, PTPRF, PTPRJ, PTPRN2, PTTG1IP, PVR, PYCARD, PYCR2, PYGL, QPRT, QSOX1, RAB11FIP1, RAB13,
RAB27A, RAB29, RAB31, RAB32, RAB3GAP2, RAB44, RAB4A, RAB7B, RAC2, RAD54B, RAD54L, RASAL2, RASGRP2, RASSF4, RBM5, RBMS1, RCC1L, RECQL4, RELT, RENBP, RET, REXO5, RFLNB, RFX2, RFX8,
RGL2, RGPD2, RGS18, RGS19, RHOC, RHOU, RILPL2, RIN1, RIPK3, RLF, RLIM, RNASE2, RNASEH1, RNASEH2A, RNASET2, RNF14, RNF146, RNF166, RNF19A, RNPC3, RNPEP, RPN2, RPP25, RSPH3, RSRP1,
RTL5, RTL6, RTL8C, RUBCNL, RUNX3, RUSC1, RXFP1, RXRA, RXRB, S100A10, S100A11, S100A4, S100A6, S100A8, S100A9, SAMHD1, SASH1, SATB1, SCMH1, SCOC, SDC2, SDCBP, SDCCAG8, SDK1, SEC16A,
SEC24D, SEC63, SEL1L3, SELENON, SEMA4A, SENP6, SEPHS2, SEPTIN3, SEPTIN5, SERINC1, SERPINB10, SERPINB2, SERPINB6, SERPINB8, SERPINF1, SESN3, SFRP1, SFT2D1, SFTPA2, SFXN3, SGK3, SH2B3, SH2D4A, SH3BP1, SH3BP2,
SHC1, SHISAL1, SHOX2, SHTN1, SIGMAR1, SIL1, SIPA1, SIRPA, SIRPB1, SKAP2, SKI, SLC17A5, SLC17A9, SLC1A3, SLC1A4, SLC22A15, SLC22A16, SLC22A31, SLC25A37, SLC2A1, SLC2A4RG, SLC2A5, SLC2A6, SLC2A9, SLC30A1,
SLC35A4, SLC36A1, SLC36A4, SLC37A2, SLC38A10, SLC39A13, SLC39A4, SLC39A7, SLC43A3, SLC44A1, SLC45A4, SLC66A1, SLC6A8, SLC75A1, SLC8B1, SLFN13, SMAD3, SMAP2, SMARCA2, SMG1, SMIM3, SMPD1, SMYD3, SNX10, SNX14,
SNX19, SNX20, SNX3, SORL1, SPART, SPATA20, SPG7, SPI1, SPNS3, SPPL2A, SPPL2B, SQSTM1, SRD5A3, SRGAP2, SRGAP2B, SRGAP2C, SRGN, SRPRA, SRRM2, SRXN1, SSBP4, SSH3, SSR2, ST14, ST3GAL3,
ST3GAL4, ST3GAL6, ST7L, STAC3, STARD8, STAT3, STIL, STIM1, STING1, STOM, STX16, STXBP2, STXBP5, SUCLG2, SUGP2, SUN2, SUPT6H, SURF4, SWAP70, SYCP2, SYNGR1, SYNGR2, SYNJ2, SYNM, SYNPO2,
SYPL1, SZT2, TACC1, TADA3, TAGAP, TAGLN2, TANC1, TARBP1, TASL, TBC1D8, TBX18, TCEAL4, TCHH, TCIRG1, TDRD7, TEAD1, TELO2, TENT5A, TEP1, TESMIN, TFEC, TGFBI, TGFBR1, TGOLN2, THBD,
THEMIS2, TIFAB, TIMP1, TIMP3, TIPE2, TIRAP, TJAP1, TKTL1, TLE3, TLR2, TM9SF2, TMBIM1, TMC6, TMC8, TMED3, TMED8, TMEM121B, TMEM138, TMEM167A, TMEM170B, TMEM185B, TMEM216, TMEM229B, TMEM250, TMEM259,
TMEM43, TMEM51, TMEM59, TMEM63A, TMT1B, TNF, TNFAIP2, TNFAIP3, TNFRSF1B, TNIP1, TNN, TNRC18, TNS3, TOMM20, TONSL, TOR1AIP1, TOR4A, TOX4, TP73, TPBG, TPCN1, TPCN2, TPM2, TPM3, TPR,
TRAF3IP3, TRAM2, TRAPPC11, TREM2, TRHDE, TRIM11, TRIM14, TRIM36, TRIM56, TRIM66, TRIOBP, TRIT1, TRMT2A, TRPM4, TRPV2, TSPAN32, TSPO, TSPOAP1, TSPYL5, TTC13, TTC14, TTC38, TTLL3, TWIST1, TXNDC12,
TXNIP, TYROBP, UAP1L1, UBE2Q1, UBE2W, UBR4, UBR5, UBXN11, UHRF2, UNC5C, UQCC2, UQCRB, USB1, USP4, VAMP8, VANGL1, VASH1, VASP, VAT1, VDAC3, VDR, VIT, VPS11, VPS26B, VPS28,
VPS35L, VPS37C, WDFY1, WDFY2, WDFY3, WDR26, WDR27, WDR49, WDR90, WDR91, WNT7B, WSB1, WWC2, XAGE1A, YBX1, YOD1, YTHDC2, YY1AP1, ZBTB37, ZBTB38, ZBTB47, ZBTB7B, ZDHHC12, ZDHHC21, ZEB2,
ZFP36, ZFP36L2, ZFP69, ZFP69B, ZFP90, ZFTRAF1, ZHX3, ZKSCAN1, ZMAT1, ZMPSTE24, ZNF117, ZNF141, ZNF197, ZNF274, ZNF292, ZNF318, ZNF354A, ZNF385A, ZNF432, ZNF438, ZNF469, ZNF512B, ZNF514, ZNF516, ZNF587,
ZNF605, ZNF621, ZNF623, ZNF684, ZNF691, ZNF692, ZNF697, ZNF700, ZNF701, ZNF736, ZNF75A, ZNF780A, ZNF789, ZNF83, ZNF93, ZNG1A, ZXDC, ZYX

Decreased expression (1907):
RPS17, SEPTIN9, MTA2, VCP, AKAP1, TDP2, PPP5C, DEK, STT3B, SCML2, PAPSS1, AKR1B1, PLEKHG4B, MAP4K4, MGAT5, FCHO1, NFIX, MRPS16, PSME2, DYM, LGALS3BP, RIOK1, SMARCAD1, PYGB, HDGFL3,
CSE1L, PDXP, HSPA8, MCMBP, TXLNG, EEF1B2, SNX25, ADH5, SSR1, YKT6, FTO, MACO1, RERE, MARS2, PGAM5, RRAS2, SFXN2, MYB, ANAPC5, SMU1, SEC23B, MPPED2, CALM3, ATP5F1A, BDH1,
HCFC1, PLCL2, C11orf98, PINX1, HSPE1, CCNY, LYAR, PTTG1, BCL9, U2AF2, LANCL1, MRPL51, VEZT, WAC, UTP4, SPTBN2, ARIH2, SMC1A, GART, DDX10, FEN1, ETS1, CYB5B, RPAIN, THRAP3,
NAP1L4, RPL18, KIF18A, VGLL4, TBC1D4, EIF3I, UPF2, RPL31, VPS37B, VPS33A, FAM217B, ILF3, CEP41, GRSF1, NRIP1, RHOBTB1, CMTM7, SNTB1, PDCD5, RPL17-C18orf32, NCAPH, REPIN1, SLC35F2, THAP12, CUL1,
PTK7, TUBA1C, APOBEC3C, BUB3, PPP1R18, RPS6, RPL37, RPL32, EPB41L5, RAB8A, GLRX5, TCP1, GSR, KAZN, NEIL2, QRICH1, API5, RCAN1, PSMD11, FCRLA, HNRNPH3, BRK1, PLS1, BCL11A, MLXIP,
CD79A, AAAS, CKAP5, HRNR, SYNE3, SPTAN1, MAPRE1, HLTF, RPSA, PPRC1, SMARCE1, CCNB1, XXYLT1, TUBB, NMD3, CRACD, SLC18B1, HINT1, DARS1, AFDN, CNOT9, DDX49, MTHFD1, GTPBP6, CCDC50,
APOBEC3F, BCL7A, SMARCC1, MLST8, ELP5, MCAM, RPS16, FOXRED2, THAP11, MPP7, EIF2S3, SEPTIN11, TPD52, RAB33B, ARHGAP5, GRPEL1, ENAH, ZBED3, TUFM, TMEM97, RAN, PPP2R3B, BLNK, PGM1, HIGD1A,
PSME1, KPNA2, PNO1, FTSJ1, CISD1, DDX50, STS, SPATS2, UBFD1, BICD2, TRAF3IP2, ABT1, WDR46, WDCP, WDR82, SAFB, NAP1L1, DECR2, YWHAG, PATZ1, PIK3R3, ABI1, CAMLG, UBE2C, TRIM6-TRIM34,
CD9, TPT1, METAP2, RPS9, FKBP3, HERC5, MRPS15, NAA50, XBP1, LARP4B, CACHD1, GNAS, RSL24D1, RHOH, NHP2, ELAVL1, TUBA1B, HELLS, PPP2CA, AEBP1, TRAF7, CHUK, CRYZ, NREP, CS,
N4BP3, FBH1, PRPF8, TFRC, TSLIG3B, SPINT2, POLM, SBNO1, SENP3, CHCHD2, NNT, RPL27A, HLA-DPA1, ESAM, DDX3X, YY1, ARHGAP44, UBE2K, SNX15, PRPSAP2, ZC3H7B, CIITA, GLTP, RALGPS2, MBTD1,
KIF3A, CDKAL1, PKIG, UBE2N, WASF1, SLC25A21, RPL12, TCF7L2, SEC24C, FLII, TAF4B, PTBP3, SELENOT, RACGAP1, TNPO2, MRPS26, C9orf78, ABCC5, PTCD3, TMSB4X, UBE2L3, CRLF3, RRBP1, NUDT5, RABEPK,
SPRED1, DYNLL2, CDK1, CDPF1, CELSR2, DCTPP1, CPSF6, PRUNE2, DCAF1, PPM1G, PTOV1, MUSK, IGF1R, TLK1, USP13, CDV3, RAVER2, MTCL1, HSPA9, TRIM28, CHCHD1, UTP11, CMIP, RRP12, REPS1,
PSMF1, HS2ST1, ECI2, SFXN1, TFDP2, F2RL3, HNRNPA3, VAMP5, AUTS2, PSMB2, UBE2I, NAA25, TRIM27, EPHB4, RDH11, GPR155, ARRB2, MATR3, MAP2K4, BTBD1, FBL, SLAIN1, RAB30, SMARCD2, DRG2,
DNAJC10, XPO1, RAP2A, COASY, MRPL36, NRN1, PHC2, DKC1, DDX54, ITGA6, JPT1, THAP4, NOP14, RRM2, PCBP2, ELAC2, TM9SF3, AGAP1, ENO1, DNAJC9, TSLIG3A, INO80C, NOC2L, FUNDC1, PTPRS,
ANP32A, VAMP2, CD72, CCNJ, EFNB2, PCGF6, SYNE2, POLE3, CD53, MRPS27, MRPL15, FYTTD1, RBM38, YRDC, ISM1, RPP40, MCUB, SOX7, HPRT1, PAN3, PPP1R8, NOP2, SEC23A, NEURL1B, ADISSP,
LDLR, RWDD4, SRP72, CDK14, RAG2, COX7C, STK17B, RFK, ARF5, GTF3A, CNBP, UBXN2A, NCKAP5L, RPS23, IGF2BP3, KAT14, FKBP11, EEF1A1, TIMM22, SOCS2, TLE5, NFKBIB, EEFSEC, RBBP4, PTBP1,
PIP5K1A, MCM7, DHX9, SHMT1, RPL34, SNRPB, TPGS2, DHX16, SP3, GDI2, NUTF2, NRM, GPER1, FAM234B, ACACA, CCNF, PEPD, SPAST, TXNDC5, UBE2D2, PDCD11, MAD2L2, SUPV3L1, RPS8, SMARCA5,
PPP4R2, EFL1, PITPNM2, IRX1, PGAM4, BNIP3L, VARS2, CFDP1, SHOC2, ERAP2, TIMCC, SLK, BIRC5, TAF15, LPAR5, KLHL6, LYRM7, POLR3B, SLC25A4, MRPL30, CCT5, PTP4A2, VAPA, HDDC2, CDR2,
SRSF6, SUPT5H, NIPA1, GTF2F2, SLC25A13, FAM117A, WIPF1, CCNA2, TFAP4, DCAF13, SIRT1, CTNNAL1, NCOA4, RCC2, PSMC5, MTHFD2, GEMIN5, ETFA, PEBP1, TMEM183A, ATP1B3, PRDX3, EIF2AK2, DHFR, GNG2,
ATP5F1E, ELOVL6, CPXM1, TIAL1, SPTY2D1, HLA-DRB1, FLOT1, MRPS18B, NIFK, STMN1, PHGDH, NOP53, GINS2, RAB6A, FUBP1, KLF6, RPS14, R3HDM1, FPGS, CCND3, HOOK2, WWC3, CSNK2A2, RPS5, PSMD13,
SOX4, CIAO3, MICB, C4orf46, PDE8A, ACOT7, KTN1, SHLD2, DDX24, CLTC, SPATA13, RNPS1, WDR43, UTP14A, STK32B, NME2, SCD, ZNRD2, GRAMD1A, SPNS1, TPM4, MYD88, BZW1, MT1X, TBL1X,
FADS2, NUDT21, PFAS, MRPL48, MRPL19, TTC3, IARS1, OTUD5, TMEM256, CD84, ALKBH8, STAP1, GSPT1, G3BP1, TRIM5, KHSRP, MYH10, ZNF609, BLK, PKM, DUSP22, GLOD4, PPA1, SEMA6C, HMGCS1,
ZMYND11, TMEM33, QARS1, DNAJA1, MIS12, NAE1, WDR36, FAM107B, ATP5MC2, B4GALT1, FAM120A, DOCK9, TMEM243, SLC4A7, PARP16, TUBB2A, SETD2, ZAP70, DDX27, RPL14, RPL41, RAG1, TBC1D7, MAP2K3, NADK,
KDM1A, UBA52, PRPS1L1, TBCD, PIK3R1, PCDH9, SGTA, IKZF2, RPLP1, TRIM8, IMMT, VDAC1, RAB11FIP3, ABCF2, BTN3A2, ZNF714, SNRPA, DPYSL2, FMNL2, USP11, GRWD1, BRMS1L, MTPN, PM20D2, GSTO1,
NCAPD2, DLGAP5, SRRT, ATE1, NOL7, DDX23, ACTR6, NT5C2, KDM3B, HNRNPDL, DIP2C, LTBP4, MCRS1, PSMC4, GLRX3, SEPTIN6, TGFBR2, GCH1, CSF2RB, MAP1LC3B, MAP4, MYO5C, SAE1, PSMD9, BCCIP,
ALDOC, COX6A1, MRPL11, YWHAZ, ACADSB, DHTKD1, CNPPD1, MRPS9, TLE4, DFFA, EMG1, MARCKSL1, DCPH1, BEND3, GFOD1, GCNT1, TPI1, RPL27, LLGL1, TRAFD1, AP1AR, TSPAN33, ECHS1, MZB1, SNU13,
AHSA1, CDCA8, RBM15B, KIF5B, NCOA5, HIF1A, EIF3B, PTGES3, EWSR1, NLE1, PARP1, ZMYND8, APCDD1, ANP32E, KCNQ5, ELMO1, PRKCE, REEP5, AP2M1, HLA-C, TUBA1A, BCR, RAB3IP, KDM5A, PPP6R3,
BMS1, CD24, PIMREG, C21orf91, GAPDH, PFKP, ARMC6, XRCC6, EXOSC5, ATP5F1C, KDM6A, POLR1G, TSKU, ALKBH5, EIF3D, HIP1R, EIF5B, SSH2, UBQLN4, TRIB1, DDX6, TOP2B, SRSF4, IRF2, RPL7L1,
YEATS2, STIM2, TYMS, RUVBL2, ACAP1, PSMA4, MT2A, NSUN2, RPS4X, MDFI, PTEN, TRMT112, SBF1, GPAM, AEBP2, NDUFA9, SYNRG, GNA15, HS3ST3B1, LIX1L, ANKRD27, COMMD2, GJD3, AP2B1, ERGIC1,
HNRNPUL2, NSG1, PRR3, UBE3A, FASTKD5, APBB2, UBASH3B, MED22, RPS2, RPS28, H3-3B, IL7R, RPS26, YBX3, KPNB1, HSPA13, GFRA1, USP22, MT1G, DCTN1, DUSP12, PDHA1, TWNK, PWP1, GTPBP4,
RBBP8, LGR5, NMT1, BCAT1, DDIT4L, SOD2, PBRM1, RABGAP1, AHDC1, BANF1, SRSF2, LDLRAD3, TTC7A, INSIG1, PTPRCAP, SYVN1, MAPKAP1, PHACTR1, ZC3H4, ERG, HMCES, OGFOD1, C3orf52, SIAH2, SLC25A5,
SLC39A6, PIK3AP1, IMPDH2, SRMS, PKN3, NKAIN4, UBE2T, XPOT, ACBD7, MRPS23, ETS2, ATP5MC1, HNRNPD, SERPINB9, FAM171A1, UTP18, DIP2B, PPIA, STK38, TMEM123, NUP62, GTF2I, MAPKAPK2, CLMN, SLC7A5,
MYO18A, IRS1, TOMM70, DIPK1B, SASH3, CHD4, GAR1, MYO18B, MDC1, POLR3G, ATIC, CBFB, DOLPP1, ACAA2, NFIA, FERMT2, IRAK1, IGSF3, MEX3C, EIF4G2, BTK, ALDH18A1, YTHDC1, PLEKHO1, OXSR1,
PSMA2, TUBGCP2, PRMT2IP, MEX3B, HLA-DRA, BTN3A3, MRTO4, SSBP1, ARPP21, CLEC14A, C14orf132, AKT2, DHX36, TMEM237, SEH1L, NOC3L, PRXL2B, TFAM, ARPP19, EIF2AK1, TPX2, HNRNPA0, PTPRA, STIP1, GALNT15,
ALOX5, RPL19, ATAD1, RPS3, PDSS1, RPL11, ATF7IP, RPL37A, MTDH, TSPAN13, ATP1A3, LSM14B, LAP3, MSL3, PSAT1, DPEP2, RRP1B, UBQLN1, ALDH5A1, C12orf43, JADE2, KIF13A, GNG7, STRBP, PFN1,
PPP1CB, ZNF185, PSMA6, PFKM, CCDC88C, ANKRD13B, DNMBP, DHX30, ATP10D, CARNMT1, PDLIM1, TKT, SUV39H2, WASHC2A, PLSCR3, COL9A3, CCNB2, NELFA, RIMS3, RALY, UTRN, ZHX2, ILF2, MARCHF5, PA2G4,
ANKH, SPINDOC, CARHSP1, MARCHF8, ACTL6A, CNTROB, MRPS11, ID4, ENDOD1, CTNS, RPL28, CMSS1, USP32, AURKAIP1, HSP90AA1, ALDH4A1, HNRNPR, PSMD8, UBA2, INTS13, RRP9, NELFCD, ARHGEF7, CYFIP2, CCT3,
ABCG1, CFAP97, ST6GAL1, PSMB6, EIF4A3, CDC42BPA, RSL1D1, NABP2, MPRIP, KLHL25, CUTC, EIF4EBP2, LDLRAD4, NPM3, BZW2, NSFL1C, GMNN, TSPAN14, DTNBP1, PAICS, KIF23, SMARCB1, LRIG1, BCAR3, UBE2G1,
SLC25A39, RCC1, NCOR1, SERINC5, POU2AF1, RTF1, SSBP2, HDAC7, HNRNPC, PCDHB11, LEF1, ABCE1, ARHGDIB, CCNI, HLA-E, KIF20A, SRPK1, RPL39, EEF2, LRRC28, CASP6, CCDC187, APOBEC3D, STC2, GAB2,
AATF, GCSH, PIP4K2B, KIF11, SMAD1, PCGF5, GRK6, TRIM26, RPS18, FTSJ3, GHITM, EIF4E, CBX2, RPS4Y1, PIK3CA, NME1, ST13, GPSM1, THEM6, RFTN1, POLR2E, MMS19, PEF1, USP7, INCENP,
RPL13A, ERH, ADIPOR2, FNBP1, MAPRE2, RFWD3, CHST2, SMG6, CORO2B, CCT6A, SEMA4D, DAAM1, MAT2B, TMEM263, RNF138, TOP1, TMEM181, TRMT6, PALS2, VPS35, FIBP, CRIM1, SRSF7, ZNF664, MLF2,
MAPK13, RPL38, USP28, FOXK2, ACTG1, TBL1XR1, BTN3A1, UGT3A2, SLC39A8, ATP2A3, CD22, PCIF1, OSBPL11, ENOPH1, AEN, IRF4, JARID2, VDAC2, TMEM14B, RPL35, PROC, CSTF2T, AKNA, GNB1, DBN1,
TMCC3, SF3A3, PRKAR1A, CDYL, PUM2, CYCS, MESD, ADD2, GID8, ZNF22, HNRNPM, SLC38A5, PALD1, ACTR1A, ABHD17B, CCDC86, ST6GALNAC6, PACSIN3, UHRF1, NAMPT, POLR1B, COPG2, LMBR1, GNPNAT1, PRPF19,
RPL26, TRUB2, SNX6, RAD23B, FAIM, TOP3A, RPL29, RIMKLB, NR3C1, CALM1, ANP32B, TRAM1, GALNT1, LAPTM4A, MOB1A, PHF23, PNPO, CCDC117, LRBA, HMGN4, SFPQ, NHEJ1, NUCKS1, EEF1AKMT4, GDF11,
MARS1, RNASE7, RANBP9, WDR12, SERPINE2, DRAP1, KARS1, ORMDL3, IFITM2, GPT2, RIOX2, MEF2A, COX11, G3BP2, SLC25A15, ALYREF, PDS5B, LSM14A, ADO, NOL11, CD74, ZFYVE27, RPL3, SLC16A14, MAX,
PGBD5, TDG, PDAP1, SELENOI, BUB1B, AK1, PIK3C2B, USP9Y, CUL2, MYO1B, ADA, RPL18A, RPL15, ZMAT3, SYK, ERI3, LMNB1, PPP1R10, RPS11, TFIP11, ARMH4, MEF2C, TARS1, PPP1R14B, ASXL1,
ZNF207, NAT10, KANSL1, STARD7, NPR2, PMEPA1, GINS1, EXOC2, ATG4B, HNRNPF, TBCB, FOXO1, RAPGEF5, UBTF, ZFAND5, SSRP1, LSM12, C12orf75, ECSIT, GTF2H4, PDZD8, FBXO41, GLRX, MSI2, CTCF,
LDHA, ZNF770, TBC1D14, CCDC47, SF1, RNF2, OGA, ASMTL, CAMK1D, AASS, ZFP36L1, CARM1, OAT, POLR2B, STK24, CENPV, SET, YWHAE, PARP14, PTMA, MYC, UBE2O, PPP2R5E, SDHA, YME1L1,
SPOUT1, MDM2, ADD3, TCF7L1, PLK1, ERCC6L, STAG2, CDC123, FKBP5, PRKCZ, MCM10, HLA-B, TMBIM6, IMP4, ACSS1, ZNF384, MCTP2, RASSF3, TERF2, POLR3K, ABCF1, SLC16A1, TTLL12, CDK6, RPS7,
PPP3R1, PSMG1, HNRNPA1, DPH2, TP53, RABEP1, BCL6, HPS4, DBF4, XRCC5, H2AZ2, DHX40, HMGB1, TARDBP, NUMA1, JAK3, TNKS2, NOB1, NOSIP, KCNH8, KCTD15, ICAM2, UCK2, HMGN2, TUBGCP3,
POLR1H, ANKRD13A, NXN, NUP153, ACSL5, VIM, LBR, WRNIP1, CCT2, MAGED1, USP5, IPO5, RRP7A, PHF14, TIFA, HNRNPAB, PRMT5, KIF2A, DCP2, ADNP2, HNRNPA2B1, PTGDR, PNPT1, METTL16, DHCR7,
PHC1, DIPK1A, GATAD2A, SLC25A12, CD96, NT5DC2, GARS1, TSR1, RHOA, WAPL, UBE2D3, USP6NL, ESPL1, USP36, EIF3G, POLR1D, UIMC1, FKBP1A, PPM1K, UBB, RPL9, CHRAC1, GEMIN4, HAUS1, TMSB10,
AP1B1, SEPTIN7, SRSF3, NUP58, RAI1, AIMP2, KIT, EIF1AX, RANBP1, HSPD1, PES1, IKZF3, PAFAH1B1, PDS5A, MINDY3, GPR176, PRPF38B, NTHL1, CPNE3, ATG3, POLR3A, GNA13, LRRC14B, TRIM25, TP53RK,
ADSL, SF3B3, HS6ST1, NUDT11, EIF3A, PRKCH, ANAPC16, DGKD, IRAG2, KCTD20, PCNA, QSOX2, RNF10, RANGRF, PSME3, PPP4R1, SPOP, MEX3A, DOK3, EIF5AL1, NUP188, ARSK, DHX33, DHX37, SORBS1,
NADK2, LDHB, MAPK1, IQGAP1, RPL35A, PCBP4, RPS12, TRIM44, TRIB2, RB1, PIGU, PSMB7, CLIP2, SNRPB2, RRN3, KPNA3, POLR3H, SND1, KLF12, RPL23, CLUH, LGR6, SLC44A2, ATF4, EIF4H,
FLNA, PRKCI, TMEM268, BYSL, NUDT4, CRTAC1, CNDP2, TMEM131L, HNRNPL, CFH, MFGE8, SP4, LIG4, COPS7B, PMF1-BGLAP, RPIA, CENPU, IFI30, GPD1L, GNB4, UXS1, SHMT2, RBMX, HMGB2, LARP4,
NCBP2, HLA-DRB3, JPT2, TBL3, RPL36AL, GABARAP, CDCA7L, PARG, QTRT2, ZDHHC20, MRPL45, CCDC6, JADE3, SEC23IP, RPL5, SUDS3, GCSAM, IFI16, NOLC1, RPS3A, RTRAF, CILK1, RPL7A, ZC4H2, DLAT,
OXCT1, CCDC88A, AKR1A1, APBB1IP, NSMCE1, GNL1, ERO1A, CUEDC2, DOCK7, ZWILCH, SARS1, PSMD7, CBX3, RASAL1, PPP1R16B, ATXN10, RBM17, GRID1, NUP88, WBP11, FABP5, EPOP, MAPK1IP1L, DVL2, PER1,
APOL3, COL5A1, SORD, E2F2, COX15, MTMR4, CSRP2, EIF4B, PACS1, UBA1, MORF4L1, FMNL3, EEF1E1, DNPEP, SPTBN1, CASP7, NIP7, CUTA, TAC4, KLHL23, ANXA7, CEP55, RBM12, TSPAN3, CHCHD7,
PAG1, CDK2AP1, RUVBL1, PPP1CC, HES7, UBE2L6, DDX47, PIK3CG, RECQL, KCNJ2, YWHAQ, CUX1, HACD3, HLA-DOA, IFIT5, POLR1A, CRYBG1, PUS7, LRRFIP1, HBEGF, YEATS4, CDCA3, GUCY1A1, MBNL3, PRP4K,
IPO4, EIF3F, TNFRSF13C, GLS2, FXR1, BBX, MTMR1, CARMIL2, PRDX1, NACA, CRY1, TOMM40, STK26, HDGF, PITHD1, SNN, RBM8A, KIAA0586, CDK2, WRAP53, TEAD4, PYCR1, RPS20, DUT, FOXO6,
BLMH, PHF6, YPEL1, CENPH, ARHGAP19, SF3A1, PARD3, ACTR8, MPZL1, CCT7, ATF5, ID3, SVIP, DNAJC5, IQSEC1, MYBL2, SNRPD3, MYLK, TMPO, DYRK3, RGS16, SERBP1, SLC35D4, CRNKL1, GABPB1,
DDR1, CCDC69, PDPR, NRAS, IPO11, KNSTRN, ATP8B2, CALM2, MCM6, ADPRHL1, CDK2AP2, SF3B2, PRMT1, POLDIP2, STAU1, EBF1, APEX1, SRSF8, ZNF423, STK39, LARP1, NONO, ZNF827, BEND4, SLBP,
RBM3, SUMO1, NYNRIN, ESF1, EIF3L, PSMD14, SMYD2, MFHAS1, MTPAP, COBL, BSPRY, DPP8, RACK1, PLEKHA2, CDK4, TRUB1, DDB1, MRPL3, PPM1H, TMEM14C, TIA1, KLHL21, TRA2B, ARF3, NSA2,
SINHCAF, SUPT16H, PDE4A, SOD1, HLA-DMA, NARS2, RCBTB1, XYLT1, CCT8, SGPL1, SRBD1, PAK1IP1, HIRA, MLLT6, GTF3C2, TRIM22, PMPCB, SMARCA4, GIT1, RPL23A, PABPC1, AP3M1, GNL3, EEF1G, NIPSNAP1,
UBE2J1, CHD7, NPM1, METTL9, TTC5, YARS1, PSMD3, VPREB3, MFNG, ERC1, GTF2A2, SEPHS1, ACOD1, GAS7, DENR, HSP90AB1, BAZ1B, LRP6, PDIA6, ARID5B, NUP93, VASH2, PPP1CA, SLC38A1, SMARCD1,
REXO4, MPP3, COPS3, COPS8, PSMD1, SZRD1, MAD1L1, NAV1, SCO1, CHST15, PPT2, ZCCHC7, DNTT, CKS2, HDHD5, CLEC2D, LYRM4, TCERG1L, ATP11C, MAD2L1, SHKBP1, CD79B, BTG1, KDM1B, RPS19,
UBE2S, FOXL1, CAPRIN1, REV3L, VPREB1, PEX5, ANKLE1, ADNP, VLDLR, CACNB3, FBXO31, SDAD1, GOT2, SKIC3, EIF4A1, IDH2, POLR2F, SART3, TMEM109, KIAA0040, GRB10, PSMB9, EBNA1BP2, RAP1GAP2, TAF3,
TOMM22, EIF3M, PPTC7, IDH3B, SRFBP1, VPS72, CLNS1A, CXCR4, PHB2, ZNF395, CDC25B, RPS24, DDX1, AURKB, CD320, ATP8A1, CTDNEP1, INO80, RPL21, CHCHD3, KHDRBS1, TRIM37, RCSD1, VEZF1, RBBP9,
TIMM23, PCBP1, RPL22L1, FDFT1, NAA15, RPL4, HSPA4, SMAD2, DDX18, GRAP, SLC25A11, EIF3C, NOP16, XPO6, PPHLN1, FAM162A, RMND5A, HOMER1, NDE1, NDUFAB1, CCDC124, TRMT10C, CLSTN3, TMED2, C12orf57,
TLE2, SLC25A6, GPRIN1, WDR41, APOBEC3G, CDKN1B, PAPOLA, TOP2A, MLLT10, RPL6, SAMD1, PITPNA, BDH2, ST8SIA4, AKAP12, ELOF1, ADARB1, ESD, EIF2S1, ATN1, PTK2, RPL10A, TRAK1, EIF2B1, RPL7,
MYBBP1A, H2AZ1, TCOF1, LRRK1, RAB10, WDR6, ENO2, GATA3, SRSF1, GNL2, DIMT1, SMOC2, PRPF31, ATRX, VTI1A, CCT4, NLGN2, IDI1, ZBTB12, SCAMP1, BCAT2, LTA4H, MLLT11, MAPKAPK5, CDCA7,
HNRNPK, DNAJC8, GPS2, YTHDF2, DMAC1, ITPR3, MAML2, BNIP3, USP14, CDK8, CHEK1, PODXL, SNRNP48, SUMO2, AHCY, RANGAP1, FIP1L1, PSMD2, PRNP, BUB1, PTPN11, SELENOF, TTF1, GBP4, PLIN4,
COPS4, RPS21, QRSL1, TSFM, DDX39A, GALNT2, SREBF1, SAR1A, ATP6V1G1, ARL5B, SYNCRIP, KAT6B, PXMP2, SERP1, AK4, MANEAL, PPFIBP1, ZNF511, PMP22, CTBP2, NAA38, KIF20B, LDB2, SRRD, RPLP0,
ACLY, PI4K2A, KCTD17, RHOBTB3, IPO7, PKN2, WDR74, PRELID3B, CD47, GORASP2, RFX7, ORAI2, IFT22, NOP56, EIF1, ARVCF, MCUR1, AGFG1, FXR2, JUP, RPS13, LRRC59, SLC7A6, NIBAN3, SETD7,
SNRPD2, DOK7, PHYHD1, CTNNBL1, E2F3, PHB1, IDE, ST6GALNAC4, PPP2R5C, ANAPC1, NOP58, C1QBP, MDK, ZNF608, MKRN3, CD2AP, GREB1, MTA1, ACOT13, DDX56, SDC1, GPHN, SNX5, NUDC, PELP1,
CASK, SOAT2, EPB41, CD19, ATP5F1B, DDIT4, POLR1F
